LJP005 HEPG2 24H-WZ-3105-0.37
Homo sapiens, Enrichr library LINCS L1000 Chem Pert

Set type: genes differentially expressed after treatment with a drug or compound
Resource: https://clue.io/

Up-regulated or higher (118):
GADD45B, SGK1, LYZ, VSIG4, DUSP6, LEF1, CFD, JAG1, SERPINB5, RNF11, CD9, TGFBR2, GUSBP3, LGMN, SCGB2A2, ATP1B3, SFN, SPRR1A, H2AC6, PPM1B, ANXA1, HBD, PELI1, FABP4, H1-2,
KRT6A, CTSL, MMP12, CXCL8, SERPINA1, H2BC8, THBS1, GADD45A, S100A4, XIST, CLEC2B, PRR7, HSP90B1, RGS5, SAT1, ADAM9, AQP3, LYPD3, H2BC4, SON, SPARC, S100A8, TFPI, COL4A5, SDC2,
IL7R, ITGB5, LDB2, ATP6V0B, SELE, SLC15A2, ID2, SELENOP, SCGB1A1, TARP, CST3, DIAPH1, H2BC21, F2RL1, AREG, NUP58, PPBP, NTRK2, TXNIP, PLCB4, PPP1R12A, H2BC12, JUN, PHLDA1, CXCL3,
STS, EMP1, KRT14, BBX, PRNP, UGDH, CD163, STEAP1, KLF10, MMP7, EOGT, PERP, CDKN1C, CD59, FOS, KRT23, SOX4, H2BC12L, STK17A, SPRR1B, TMSB15A, TCF4, ADM, NELL2, GSN,
ARL6IP5, TUBA1A, TYROBP, MAOA, CDKN1A, CXCL2, TMEM47, CYP4B1, CSTA, H3-3B, IER3, RCAN1, WIF1, RUNX1, HBB, KRT5, H2BC5, SRSF6

Down-regulated or lower (46):
- AKR7A2 (aldo-keto reductase family 7 member A2)
- ASCC3 (activating signal cointegrator 1 complex subunit 3)
- BRCA1 (BRCA1 DNA repair associated)
- C1S (complement C1s)
- CCNA2 (cyclin A2)
- CDC6 (cell division cycle 6)
- CDK12 (cyclin dependent kinase 12)
- CEBPA (CCAAT enhancer binding protein alpha)
- CFB (complement factor B)
- EDNRA (endothelin receptor type A)
- ERBB2 (erb-b2 receptor tyrosine kinase 2)
- ERBB3 (erb-b2 receptor tyrosine kinase 3)
- GALE (UDP-galactose-4-epimerase)
- GATM (glycine amidinotransferase)
- GINS1 (GINS complex subunit 1)
- GRB7 (growth factor receptor bound protein 7)
- GSDME (gasdermin E)
- KRT7 (keratin 7)
- LSM6 (LSM6 homolog, U6 small nuclear RNA and mRNA degradation associated)
- MELK (maternal embryonic leucine zipper kinase)
- MRPL12 (mitochondrial ribosomal protein L12)
- MSLN (mesothelin)
- MUC16 (mucin 16, cell surface associated)
- NIPSNAP1 (nipsnap homolog 1)
- NUPR1 (nuclear protein 1, transcriptional regulator)
- PCM1 (pericentriolar material 1)
- PGAP3 (post-GPI attachment to proteins phospholipase 3)
- PIP4K2B (phosphatidylinositol-5-phosphate 4-kinase type 2 beta)
- PIPOX (pipecolic acid and sarcosine oxidase)
- POLE2 (DNA polymerase epsilon 2, accessory subunit)
- POP4 (POP4 ribonuclease P/MRP subunit)
- PSMG1 (proteasome assembly chaperone 1)
- RFC5 (replication factor C subunit 5)
- SFRP4 (secreted frizzled related protein 4)
- SHMT1 (serine hydroxymethyltransferase 1)
- SLC37A4 (solute carrier family 37 member 4)
- SORL1 (sortilin related receptor 1)
- TMEM97 (transmembrane protein 97)
- TOM1L1 (target of myb1 like 1 membrane trafficking protein)
- TOP2A (DNA topoisomerase II alpha)
- TRIB3 (tribbles pseudokinase 3)
- TRIP6 (thyroid hormone receptor interactor 6)
- TSPYL5 (TSPY like 5)
- UCP2 (uncoupling protein 2)
- XBP1 (X-box binding protein 1)
- ZDHHC6 (zDHHC palmitoyltransferase 6)
